Organism: Mus musculus
Source: Enrichr library Aging Perturbations from GEO
Set type: genes differentially expressed between older and younger samples
Resource: http://www.ncbi.nlm.nih.gov/geo/

Up-regulated or higher (240):
AU020206, H2-L, Xrcc2, Prdm5, Igkc, Lyz2, Cp, Slc30a5, Ubac2, H2-Q7, St6gal1, Cxcl1, Gm16374, Rras, Raet1a, Litaf, Plscr1, Rhob, St3gal4, Map7d1, Prkn, Tekt2, H2-D1, Tnfsf11, Timp1,
Acss1, Ifitm3, Igk-V1, Nnmt, Cd74, Wfdc21, Usp17lc, Ang2, Hspa8, Igkv6-23, Tff3, Ifi47, Ndufc2, Isyna1, Cfi, Lcn2, Il1r1, Gm4354, Tns2, Snx10, Gjb2, Slc3a1, Mapk13, Pcdha9, Grem1,
Tmem176b, Npn2, Psmb10, Hpx, Spsb1, Dnaaf10, Gm7334, Abhd11os, Lgals1, Cyp3a13, Hsf4, Id2, Il1rn, C78893, Saa2, Itln1, Clec3b, Fgf10, Klf6, Meg3, Mid1, Wdr55, Isl1, Rhou, Wasf2,
Mcl1, Tmem176a, Hsph1, Cidec, LOC100505002, Cstb, Il11ra1, Id3, Rad51b, Lpgat1, Gm10845, Noct, Hmgcs1, Pcsk1n, Poldip3, Aaas, Icam1, Tspan4, Jund, Wfdc2, Mptx1, Ighg1, Krt8, Slc1a5, Ibtk,
Irf9, Mpp7, Fasn, Slc32a1, Creld2, Pck2, Spata13, H2-T24, Dhcr24, C4a, Cnr2, Cyp26a1, Efna1, Gad2, Fam3b, Prtn3, Prnp, Tnfaip3, Il13ra1, Hspb8, Pigt, Ppl, Pafah1b3, Orm3, Serpinb1a,
Saa3, Myh9, Ccl7, Amy1, Serping1, Ahr, Apob, AW112010, Nfkbiz, LOC674800, Mela, Apba2, Prkd1, Mpeg1, Stat3, Etnk1, Spag5, Arpc1b, Bag3, Bcl3, Igkv6-15, Apcs, Serpina10, Cog6, Tbc1d24,
Ang, Pou1f1, Rnase4, Btg2, Fgf5, Atp11a, Igkv4-70, Rnd2, Spint2, Ly6e, H2-Ab1, Orm2, Irgm2, H2-Aa, Or13c7, BC094435, Jag2, Sdc4, Dok2, Hp, Gm19617, Hspa5, Hk2, Psmb8, Saa-ps,
Sqle, Itih3, Lrg1, Ctss, Hspb1, Adamdec1, Ubd, Col4a1, Tnfrsf1a, Mt2, Atxn1, Usp29, Pou3f3, Gsn, Nfkb2, Ifi27, Ptpn1, Thrsp, Hmgcr, Ets2, Kcnc3, LOC100505009, Igkv4-71, Ccn2, Dynll1,
Mcrs1, Slc20a1, Mt1, Apoa4, Gadd45a, Csn1s1, AA517631, Serpine1, Epb41l4b, Dnaja1, Igkv12-46, H2-Ea, C4bp, Tgtp1, Tsku, Ifit2, Igkv4-55, Lbp, Cnn1, Mvd, Orm1, Kazald1, Jchain, Ccl9, Man2a1,
Serpina12, Hc, Clu, Crygd, Setd3, Ccl2, Ly6a, Rpl35, Foxa3, Itih4, Syt17, Tmed3, Eif4h, Crygc, Rbp1

Down-regulated or lower (360):
D18ERTD232E St13 Decr1 Hsdl2 Fkbp4 Rmnd1 Sorbs1 Syt1 Aldh9a1 Mbtd1 Ier2 Adi1 Hivep1 Zfp36 Eif1ax Ccng2 Ca14 Afm Hibch Psmg2 Tst Mrpl39 Ech1 Cmah Rnf181
Tprg1l Edf1 Acaa1b Atp6ap2 Cavin2 Gsta4 Cks2 Tob1 Nhp2 Gldc Lgalsl Ddit4 Gstt2 Pex13 Cyp2c67 Rhot1 Adsl Pmpcb Hnrnpc Fam120a Arhgap5 BC004004 Hhex Myo1b D030056L22Rik
Atf1 Clic4 Rhpn2 Atxn2 Sirt3 Hpgd Fgf1 Retsat Xdh Sord Rgs16 Ivns1abp Mafb Pex7 Epb41l4aos H2bc3 Ccng1 Mccc1 Phb2 Me1 Sult5a1 Hbb-b2 Eif1 Lats2 Rreb1 Peli1
Nsun2 Peg10 Acot1 Pctp Gdf15 Kif5b Bmal1 Evi5 Cmbl Mpc2 Paip2 Gsto1 Wrnip1 Sult1b1 Mef2a Acsl1 Spart Eid1 Cyp4a10 Slc71a2 Hsd17b2 Serinc1 Hsd17b11 Aadac Ythdf3
Prlr Ndufa6 Trappc12 Cyp3a16 Keg1 Cyp2c39 Ptprb Rab9 Snrpd3 Tbca Prdx6b Ppp3ca Gck Rdh16 Hsd17b10 Ugp2 Gabarapl1 Mme Zranb2 Ell2 Psmc1 Tank Nedd1 Zc3h14 Cpeb2
Cphx1 Cfap68 Cyp2j5 Hba-a1 Mettl26 Tomm70a Rab10 Hibadh Npc1 Lactb2 Ugt2b34 Etfa Hsd3b3 Cct8 Ces1d Pnpt1 Inmt Bag1 Gtf2h4 6820431F20Rik Etfdh Rbbp4 Snrpa1 Lipa Atl2
Spred2 Pno1 Foxa1 Abce1 Oser1 Gclc Klf10 D030029J20Rik Snrpe Tmem35b Osbpl11 Adam9 Rnf13 Apoa5 Hdhd2 Mcm10 Socs2 Sdha Gstm6 Ngrn Ndrg1 Rgn Hsd3b6 Bckdha Fmo1
Rab4a Ak3 Rnf103 Serpine2 Cyp4b1-ps2 Nr1i3 Cyp2b10 Mrpl35 Foxa2 Psma1 Tmem179b Myzap Slc16a7 Tle1 Pim3 Cyp8b1 Tek Fermt2 Mix23 Btg1 Elovl3 Nsmce4a Tcea1 Cfap20 Cast
Sar1b Nfib Ssb Ddx39b Ilf2 Fkbp5 Slc22a28 Klhl7 Dusp1 Ppp1r3c Cited2 Uchl5 Zfp960 Ppm1a Vti1b Zfp639 Ctse Mcee Smarca2 Etfbkmt Lgals4 AW549877 Pfkfb1 Prodh2 Dpm1
Pak1ip1 Ndufs1 Polr2e Mttp Hagh Slc10a1 Mtm1 Cnih1 Lyve1 Lect2 Dync1i2 Aldh3a2 Tymp Slc2a2 Rad23a Atp13a3 Mrpl36 Efnb2 Aadat Kat2b Mrps15 Metap2 Fpgs Rbm8a Cpt2
Gstt1 Thbd Tmem147 Ankrd13c Grpel2 Hsd3b5 Fabp2 Bnip3 Gadd45g Ergic2 Erdr1x Mrc1 Abhd5 Ubqln1 Rcl1 Fbxo9 Tgds Lonp2 Derl2 Agxt Iqgap2 Rmdn3 Hmbs Rps4l Dbt
Hbb-b1 C1d Pdk1 Ebna1bp2 Cyp4a14 Tnfrsf1b Tspyl4 Fgfr3 1600012H06Rik Ca8 Elovl2 Tnfaip8l1 Ceacam1 Acadl Tsc22d1 Crebrf Hnf4a Cry1 Nr4a1 Cdh2 Cpox Klkb1 Tlcd4 Sec14l2 Mrps22
Mrpl11 Hmgb1 Nr0b2 Lpin1 G6pc1 Oaz2 Ehhadh Clca1 Clec4f Aqp8 Polr2k Hmgn5 Trbv3 Ranbp9 Glod4 Cldn1 Nde1 Ephx2 Tmx2 Timd2 Chp1 Amacr Ddt Fam91a1 Bclaf1
Eci2 Dhrs7 Stag2 Pepd Vamp3 Abcd3 Shoc2 Eci1 Hadhb Igfbp2 Nsun4 Ghr Rdx Tdo2 Cs Uqcrb Usp33 Hmgcs2 Zfp101 Sfr1 Adh4 Akap9 Matr3 Nnt Phyh
Cyp1a2 Fcgr2b Usp22 Defa17 Rexo2 Cyp4a32 Rbm25 Slc22a30 Lias

Gene list: Mouse liver 6 months vs 26 months GSE20425 aging:371
Study: GSE20425
